Set: Nifurtimox
Species: Homo sapiens
Database: Enrichr library LINCS L1000 Chem Pert Consensus Sigs
Set type: genes differentially expressed after treatment with a drug or compound
Resource: https://maayanlab.cloud/sigcom-lincs/#/Download

Up-regulated or higher (247):
ABCG2, ACSL5, ADAM28, ADAMDEC1, ADGRA3, ADGRG2, ADGRG6, ADH1C, AGR2, AKR1B10, ALCAM, ALDH1A3, AMPD3, ANXA10, ANXA3, APOBEC3B, APOL1, ASCL1, ATP6V1D, AURKB, BASP1, BBOF1, BEX3, BTBD1, C1QA,
C1QB, C3, C4BPA, C6, CA2, CACNA1A, CADM1, CALCA, CAPG, CASP7, CBFB, CCL19, CCL4, CCNB1, CCNE2, CCP110, CCT2, CD300A, CD53, CDC14B, CDC20, CDCA4, CENPE, CEP57, CEP70,
CHMP4A, CHORDC1, CITED2, CLCA1, CLNS1A, COL3A1, COL5A1, COTL1, CPE, CRK, CSTF3, CTNND1, CX3CR1, CXCL13, CXCL9, CYP2J2, CYP3A4, DCN, DENND3, DLC1, DLGAP5, DNAJA3, DNASE1L3, DNTTIP2, ECM1,
EHD1, ENO3, ENPP1, EPB41L4B, ERI2, ERVMER34-1, F3, FAM3C, FBN1, FCER1G, FCGBP, FJX1, FOXF2, FPGS, FSCN1, FSTL1, GAL, GALNT3, GNA11, GNAS, GOLM1, GPATCH8, GPX1, GRB14, GREM2,
GRWD1, GSTM3, GSTZ1, GUCY1A1, GZMK, HAMP, HIGD1A, HMBOX1, HMGB3, HMMR, HNRNPM, HPGDS, HSPA14, ID1, IDO1, IER2, IGF1, IL6ST, IRF8, IRS1, KIF20A, KIT, KRR1, KRT18, LAMA2,
LAMB1, LAMC1, LAMC2, LAPTM4B, LAPTM5, LCN2, LMNB2, LMO2, LOXL2, LPAR1, LRRC59, LTF, LUM, LYZ, MARCKS, MB, MBOAT2, MBP, MCM5, MMP9, MOCOS, MT1E, MT1F, MT1M, MT1X,
MTHFD1, MXRA5, MXRA7, MYL1, MYOZ1, NAT2, NAV3, NID1, NKG7, NKX2-2, NLRP2, NOTCH2NLA, NRIP1, NXN, OLFML2B, OLFML3, PACSIN2, PADI2, PAPOLA, PCSK6, PDGFRA, PFN2, PGBD5, PHACTR2, PIH1D1,
PLCG2, PLEK2, PLK1, PLS3, POLD4, PPIF, PPM1H, PRR7, PTCH1, PTPRD, PTTG1, PXDN, RAB13, RANBP1, RASSF2, RCN1, REEP1, RET, RETREG1, RGS1, RGS16, RNF167, RNF4, RRN3, RUNX3,
SAMD4A, SCGB2A1, SCML1, SCRN1, SDS, SEL1L3, SEMA4C, SEMA5A, SERPINH1, SLC25A15, SLC26A2, SLC75A1, SLCO1B3, SNX7, SOWAHC, SRGN, SST, STEAP3, STK10, TASOR2, TDO2, TFPI2, TGFBR2, THBD, TIMM22,
TNFRSF21, TNNC1, TOX3, TSEN2, TSPAN12, TSPAN13, TTN, TUBB6, TXNDC9, UAP1, UGT2B15, USP14, VASH1, VRK1, XPNPEP1, XYLT1, ZBTB20, ZBTB38, ZCCHC24, ZG16, ZIC1, ZNF160

Down-regulated or lower (246):
ABCB6, ACSL1, ACVR1B, ADIPOQ, ADIPOR1, AFP, AHNAK, AKR1C3, AMDHD2, ANG, ANPEP, ANXA11, AOX1, APH1A, APLP2, APOD, AQP3, ARHGEF18, ARHGEF3, ARL4A, ASS1, BAG1, BBOX1, BHLHE41, BLVRB,
BTG1, C5AR1, CACNA1D, CAPN2, CASP2, CAST, CCL18, CCN2, CCR2, CD9, CD99, CDC25B, CDC42, CDC42EP3, CDKN1B, CEACAM1, CEBPG, CES3, CFD, CLCN7, CLTA, CNN1, COL11A1, COXFA4L2, CRYBG1,
CSGALNACT1, CST6, CTSZ, CUL4B, CX3CL1, CXCL3, CXCL5, CYP1B1, DDIT4, DDX3Y, DEGS1, DHCR24, DHRS2, DHRS3, DMXL2, DOK5, DPEP2, DPP4, DSTN, DUSP3, EIF1AY, EIF2S3, EIF3A, EIF5A, EMP1,
EMX2, ENO2, EPHB6, ERBB2, EREG, ETHE1, FAM131A, FCER2, FKBP5, FOLR1, FOSL2, GATA3, GLUL, GNPDA1, GNS, GOLT1B, GPX4, GSTK1, GULP1, HBB, HEPH, HERC5, HERC6, HIP1, HK2,
HLA-DMA, HLA-DQA1, HOMER2, HOXB6, HOXC6, ICAM4, IDH1, IFI44, IFI44L, IFI6, IGF2BP3, IGFBP2, IGFBP5, IL27RA, INAVA, INHBA, ISG20, ITGA5, JAK2, JUND, KANK1, KCNN4, KDM5D, KLK11, KRT14,
KRT15, LAMB2, LDOC1, LGR5, LMO3, LMOD1, LRP10, LRP2, LRRN3, MAGEA3, MANSC1, MAOA, MAOB, MBOAT7, MCOLN1, MCTP1, MEIS1, MMP1, MMP3, MRPS16, MSMB, MX1, MX2, MYH11, NAPA,
NCF2, NEBL, NEDD9, NEU1, NFATC3, NFE2, NFE2L3, NINJ1, NPTX2, NRGN, NSG1, NTRK2, NTS, NUDT11, OAS1, OAS2, OAS3, OPHN1, PCOLCE2, PCP4, PDE2A, PDE4B, PDZK1, PELI1, PEPD,
PER2, PHLDA2, PLCB1, PMP22, POR, PPP3R1, PRAME, PTGER2, RAB11FIP1, RASA4, RBP4, REXO2, RFX5, RNF128, RNF13, RNFT2, RPS4Y1, RUBCNL, S100A2, SAP30, SCD, SCD5, SCPEP1, SDC4, SELENOP,
SERINC5, SERPINB5, SFRP1, SH3BGRL, SINHCAF, SLC16A4, SLC16A6, SLC27A3, SLC67A1, SLC6A8, SLCO3A1, SNX10, SRC, SSR3, SSX1, STK17B, STK38L, STT3A, STX3, TACC1, TARBP1, TCTN2, TFDP2, TGFBR3, TKT,
TLR4, TM4SF1, TMEFF1, TMEM268, TMPRSS3, TMT1A, TMX4, TP53I3, TPCN1, TRAF5, TRIM29, TSC22D3, TSPAN8, TYRP1, UBE3B, USP9Y, VAT1, VSNL1, ZBTB16, ZNF185, ZNF430
